A549 AURORA A INHIBITOR I 10NM 24H
Homo sapiens, Enrichr library Sciplex Drug Perturbation Signatures 2025

Set type: genes differentially expressed after treatment with a drug or compound
Resource: https://jaspar.elixir.no/

Up-regulated or higher (499):
AARS1 ABCC2 ACIN1 ACLY ACOT7 ACTN4 ADAM23 ADD1 ADGRA3 ADRM1 AGO2 AGR2 AK1 AKR1B10 AKR1C2 AKR1C3 ALDH1A1 ALDH2 ALDH3A1 ALDH3A2 ANLN ANXA1 ANXA2 AP2A2 AP2S1
APLP2 ARB2A AREG ARHGAP11B ARHGAP21 ARHGAP35 ARL6IP1 ARTN ASAP2 ASTN2 ATP2A2 ATP2B1 ATP5F1B ATRX AZIN1 BANF1 BAZ2A BRI3BP BSG BTBD7 BTN3A3 CALM1 CALR CAMSAP2 CAND1
CANX CAP1 CAPNS1 CASK CBR1 CBX3 CCAR1 CCDC34 CCDC77 CCNT1 CCT5 CD151 CD44 CD63 CD81 CD99L2 CDK5RAP2 CDKL5 CEACAM6 CELSR1 CENPE CENPF CENPK CENPO CENPP
CEP41 CERS6 CHAF1A CHD6 CHLSN CHORDC1 CHSY1 CKAP5 CLN6 CLPTM1 CLSPN CLTC CNBP COMMD1 COX7A2 COX8A CSNK1G1 CSNK2A2 CSTPP1 CTSB CUEDC1 CYBC1 CYFIP1 DAD1 DAND5
DCAF6 DCTN1 DCTN4 DDX41 DDX42 DHCR24 DHCR7 DIDO1 DIPK1A DKC1 DMXL2 DNAJC5 DNM2 DNMT1 DOCK1 DSPP DSTN DYM DYRK1A ECHDC2 EDA EEF1B2 EEF1D EEF2 EIF3A
EIF4E EIF4G1 EIF4G2 EIF5AL1 EMC7 EML4 EMP2 ENO1 EPB41L1 EYA4 FADS2 FANCI FAT1 FBXO5 FGFR4 FGGY FIGN FLNA FMN1 FOXK2 FOXM1 FTH1 FTL FUT8 FXR2
FYCO1 GAN GAPDH GCLC GCLM GDE1 GFOD1 GLG1 GNPDA1 GNPTAB GPC1 GPC6 GPD2 GPS2 GPX2 GRAMD1B GRB2 GSK3B GSTP1 GTF2H3 GXYLT1 HACD3 HDAC4 HEATR1 HELLS
HEXA HLCS HMGB1 HNRNPK HNRNPUL1 HOOK3 HSP90AA1 HSP90B1 HSPA8 HSPD1 IGF1R IGFBP3 IMMP2L INPP4B INTS4 IPO5 IPO7 IQCB1 IQGAP1 ITGA6 ITPRIPL2 IWS1 JADE3 KATNBL1 KATNIP
KCTD20 KIAA0232 KIF11 KIF2A KNL1 KPNA2 KRT18 KRT7 KRT8 KRT81 KRTAP11-1 KTN1 LARP1 LCMT1 LDHB LIMS1 LMAN2 LOC112694756 LRIF1 LRIG1 LRPAP1 LRRK1 LSG1 LUC7L3 MAGI3
MAP4K4 MAP7 MAPK1 MAPKAP1 MARCHF6 MARK2 MARK3 MAST2 MBTD1 MBTPS2 MCM10 MCM4 MDM2 MEGF9 MEIS2 MGST1 MICU1 MIS18BP1 MKI67 MLEC MPDU1 MPG MPRIP MRPL13 MRPS11
MRPS18B MSH3 MTBP MTIF2 MUSK MYO1B MZT2B NAA15 NACC2 NAP1L1 NAT8 NCAPD2 NCAPG NDUFAB1 NEDD4L NELFB NELFE NEMP1 NHERF1 NHS NIPSNAP1 NLN NONO NOP56 NOP58
NOTCH3 NR3C1 NRCAM NRG2 NT5C3A NTN4 NUSAP1 OCIAD1 OPA3 OS9 PA2G4 PALLD PARD3 PCBP2 PCDH9 PDE4B PDGFD PDHB PDIA3 PDIA6 PDLIM5 PDZD8 PEG10 PEX14 PFN1
PHB2 PHIP PHPT1 PIGM PKM PLD5 PLEC PLP2 PM20D1 POGZ POLA1 POLR1A POLR2E POLR2L POTEF PPIB PPM1G PRC1 PRKDC PROC PRPF40A PRR12 PRRC2C PSMB6 PSMC5
PTBP2 PTGES3 PTGS2 PTMS PTPN11 PTPRJ PTPRS PUM1 PYGB RAB10 RAD51B RAP1GAP RBBP6 RBFOX2 RBM15 RC3H1 RFX7 RHOA RHOC RIPK1 RNASEH1 RNF10 ROBO1 ROCK2 RPAP3
RPL19 RPL23A RPL27 RPL28 RPL37A RPL39 RPL4 RPL5 RPL7A RPLP1 RPS14 RPS16 RPS17 RPS18 RPS29 RRP12 RRP1B RSF1 RSL1D1 RSL24D1 RSPO3 RSRC2 RTN3 RTN4 S100A10
S100A4 S100A6 SCAMP2 SCD SDC1 SEMA3C SERBP1 SET SETBP1 SF3B2 SFT2D2 SIK3 SKAP2 SKIC3 SLC1A5 SLC25A15 SLC25A26 SLC2A1 SLC33A2 SLC35F3 SLC35F5 SLC38A10 SLC38A9 SLC3A2 SLC7A5
SLC7A7 SLC9A2 SMC3 SNRPB SNX1 SOX12 SPG21 SPTBN1 SRC SRGAP2 SSBP3 SSR2 SSRP1 ST3GAL3 STAG2 STAMBP STARD3 STAU2 STK24 SUGP2 SVIL TBC1D23 TBC1D5 TBL1XR1 TCF7L2
TEAD1 TGFBR3 THADA THUMPD2 TIMM50 TJP1 TK1 TKT TM4SF1 TM4SF4 TM9SF2 TM9SF3 TMBIM6 TMEM161A TMEM164 TMEM165 TMEM245 TMEM9 TMF1 TMSB10 TNPO1 TOB1 TOMM40 TOP3A TOPBP1
TPI1 TPX2 TRAK2 TRIOBP TRIP12 TRMT112 TTF1 TUBA1B TUBD1 TUT4 TXLNA TXN2 U2SURP UBB UBE2G1 UBL4A UBR5 UGDH UPF2 USP43 USP6NL VCP VIM VIRMA VKORC1L1
VMP1 VPS35L VPS72 VTI1A WAC WDFY3 WDR12 WDR41 WDR62 WWOX XPO4 XPO5 XRCC3 XRCC5 XRCC6 YARS1 YEATS2 YWHAG ZEB1 ZNF277 ZNF281 ZNF507 ZNF618 ZWILCH

Down-regulated or lower (500):
ABCC1, ABCC3, ABCC4, ABHD12, ABHD3, ABTB3, ACBD3, ACSL3, ACYP2, ADCY8, AEBP2, AGAP1, AGFG1, AHI1, AHNAK, AKAP10, AKAP13, AKT3, AMIGO2, ANAPC5, ANK3, ANKRD10, ANKRD11, ANKRD17, ANKRD44,
ANP32B, AP1S3, AP3D1, ARFGEF1, ARFGEF2, ARHGAP12, ARHGAP24, ARHGAP26, ARHGAP5, ARHGEF12, ARHGEF28, ARID1B, ARIH1, ARL15, ASAP1, ASCC2, ATE1, ATG7, ATP1B1, ATP1B3, ATP8B1, ATXN2, ATXN3, BABAM2, BAG1,
BCAS3, BCL2L1, BDP1, BIRC6, BMERB1, BMPR1B, BPTF, BRAF, BRD4, BRD7, BTAF1, BUB1, C5, CA12, CAB39, CACNA1D, CACNA2D1, CADPS2, CAMK1D, CAPZB, CATSPERB, CAVIN1, CCDC57, CCDC91, CCNI,
CCNJL, CDC42BPA, CDK12, CDR2, CEP112, CEP170, CHGB, CLIP1, CLNS1A, CMTM8, CNKSR3, CNOT9, CNTN1, CNTNAP3B, CRIM1, CTSD, CUX1, CYP24A1, CYP4F3, CYRIB, CYSTM1, DAPK1, DENND4C, DENND5B, DENR,
DGKD, DHX37, DIAPH1, DIAPH2, DIS3L2, DLGAP4, DNM1L, DNMBP, DNMT3A, DOCK5, DST, DTNB, ECT2, EFL1, EFNA5, EGFR, EGLN1, EHBP1, EIF2AK1, EIF2AK3, EIF4G3, ELF2, ELL2, ELMO1, EPB41L5,
EPS8, ERC2, ERI3, ERRFI1, EVA1C, EXOC5, EXT2, FA2H, FAF1, FAM107B, FAM120B, FAM177A1, FAM222B, FARP2, FBXL20, FBXO17, FCGBP, FER, FHIT, FILIP1, FLNB, FN1, FNBP1, FNDC3B, FOSL1,
FOXP1, FRK, FRMD3, FSD1L, FSTL4, GAB2, GALNT10, GALNT15, GATAD1, GATAD2B, GCNT3, GDF15, GFPT1, GIGYF2, GLS2, GMDS, GNE, GOLGA4, GOLM2, GON4L, GOSR1, GPATCH8, GPCPD1, GRB10, GTF2IRD2B,
HDLBP, HELZ, HERC4, HGSNAT, HIF1A, HIPK2, HIPK3, HMGCS1, HNRNPC, HNRNPL, HOOK2, IARS1, IDH1, IGF2BP2, IGF2BP3, IGFBP4, IL18, INTS10, IP6K2, IRS2, ITGA3, ITGB4, ITSN2, JAK1, JDP2,
KDM1A, KDM2A, KDM3B, KDM4C, KIAA1549, KIAA1671, KIF1B, KIF3B, KIFC3, KLHDC4, KYNU, LGR4, LIMA1, LLGL2, LMNA, LMTK2, LPGAT1, LPP, LRMDA, LRRFIP1, LRRK2, LSAMP, LSM14A, MACF1, MAGT1,
MAML3, MAP1B, MAP4K3, MAPK6, MAVS, MBNL1, MCU, MDM4, MEF2A, MEIS3, METTL16, MGA, MIDN, MMAB, MPHOSPH9, MTCL2, MTDH, MTUS1, MUC13, MUC5AC, MUC5B, MYEF2, MYO15B, MYO1D, MYO1E,
N4BP2L2, NCOA1, NCOA2, NCOA3, NCOA6, NCOR1, NDUFAF2, NFAT5, NFATC3, NINL, NIPBL, NLGN4Y, NPAS2, NPEPPS, NR6A1, NRG1, NSD1, NSMCE2, NT5C2, NUDT19, NUMB, NUMBL, NUP98, OLA1, OPHN1,
P3H4, P4HB, PACS1, PAFAH1B2, PAPPA, PAPSS2, PARD3B, PARN, PATJ, PCCA, PCED1B, PCMTD1, PCNX2, PCSK5, PDCD4, PDE10A, PDE4D, PDE8A, PDXK, PGK1, PHC3, PHF21A, PI4KA, PIAS1, PIKFYVE,
PIP5K1A, PIR, PKP4, PLA2G4A, PLAUR, PLCB1, PLD3, PLEKHA6, PLEKHH2, PMEPA1, PNISR, POC1B, POU2F1, PPARG, PPFIBP1, PPP1R12B, PPP1R9A, PPP2R5C, PPP2R5E, PPP3CA, PPP6R2, PREPL, PRICKLE2, PRKCA, PRKD1,
PRPF3, PRPF38B, PRPF8, PSD3, PSMD1, PSME4, PTAR1, PTGR1, PTK2, PTPRF, PTPRK, PTPRM, PUS7, QRICH1, QSER1, RAB1A, RAB6A, RALGAPA1, RANBP17, RAP1GAP2, RAPH1, RARRES1, RASAL2, RBFOX3, RBM25,
RBM33, RBM39, RBM47, RBM6, RBMX, RBPMS, RECQL, RFX3, RHOT1, RIN2, RIOK3, RNF115, RNF130, RNF145, RNF19A, RNF38, RPL27A, RPL32, RPRD2, RPS19, RPS6KB1, RPTOR, RUSC2, SATB2, SBF2,
SEPTIN9, SERINC5, SERPINB1, SERPINE1, SETD5, SFPQ, SH3KBP1, SH3RF1, SHANK2, SHLD2, SIPA1L3, SIRT2, SLC12A2, SLC16A4, SLC20A2, SLC22A3, SLC25A13, SLC25A2, SLC25A3, SLC25A43, SLC35B4, SLC38A2, SLC7A11, SLC9A8, SLCO3A1,
SLMAP, SMAD2, SMAD3, SMG6, SMOC1, SMURF1, SNRPD2, SPATS2, SPATS2L, SPG7, SPINT2, SPIRE1, SPNS1, SPPL2A, SPRED1, SSH2, ST3GAL2, ST6GAL2, STK40, STRN3, SYNRG, SYT1, TACC1, TACC2, TANC2,
TANK, TAOK3, TAX1BP1, TBC1D8, TFPI, TGFBR2, THRB, THSD4, THSD7A, TLN2, TM4SF20, TMEM120B, TMEM135, TMTC2, TNRC18, TNS3, TNS4, TOM1L2, TOP2B, TPD52, TPM1, TPM4, TRIO, TRPM7, TSG101,
TSPAN14, TSPAN3, TTC28, TTC3, TTLL10, TXNRD1, UBE2R2, ULK4, UNC13B, UNK, USP37, UTRN, VAPA, VCAN, VCL, VDAC2, VEZT, VPS13A, VPS53, VTA1, WASL, WDR20, WDR70, WRN, WSB1,
WWP1, WWTR1, XIAP, XPO1, XPO6, YIPF4, YME1L1, YWHAQ, YWHAZ, ZBTB20, ZBTB35, ZC3H14, ZCCHC7, ZFAND3, ZFAND6, ZFR, ZMIZ1, ZMYM4, ZMYND8, ZNF367, ZNF609, ZNF644, ZRANB3, ZSWIM6, ZSWIM7
